Organism: Homo sapiens
Source: Enrichr library LINCS L1000 Chem Pert
Set type: genes differentially expressed after treatment with a drug or compound
Resource: https://clue.io/

Up-regulated or higher (85):
- IL17RB (interleukin 17 receptor B)
- FBXL12 (F-box and leucine rich repeat protein 12)
- LOX (lysyl oxidase)
- ENSA (endosulfine alpha)
- NOX4 (NADPH oxidase 4)
- ARHGAP19 (Rho GTPase activating protein 19)
- ITCH (itchy E3 ubiquitin protein ligase)
- C1orf56 (chromosome 1 open reading frame 56)
- PLS1 (plastin 1)
- CLCNKB (chloride voltage-gated channel Kb)
- COCH (cochlin)
- CD84 (CD84 molecule)
- ERG (ETS transcription factor ERG)
- MPP3 (MAGUK p55 scaffold protein 3)
- PROM1 (prominin 1)
- SYNRG (synergin gamma)
- TAFAZZIN (tafazzin, phospholipid-lysophospholipid transacylase)
- CAPN10 (calpain 10)
- ESD (esterase D)
- NPR2 (natriuretic peptide receptor 2)
- ITGB4 (integrin subunit beta 4)
- KCND2 (potassium voltage-gated channel subfamily D member 2)
- NEMP1 (nuclear envelope integral membrane protein 1)
- OSM (oncostatin M)
- HUNK (hormonally up-regulated Neu-associated kinase)
- LHFPL6 (LHFPL tetraspan subfamily member 6)
- PTPRC (protein tyrosine phosphatase receptor type C)
- PPP2R5D (protein phosphatase 2 regulatory subunit B'delta)
- INPP5B (inositol polyphosphate-5-phosphatase B)
- TNFAIP8 (TNF alpha induced protein 8)
- TBC1D1 (TBC1 domain family member 1)
- UBAP2L (ubiquitin associated protein 2 like)
- CLOCK (clock circadian regulator)
- ENDOU (endonuclease, poly(U) specific)
- NRXN2 (neurexin 2)
- ITGA2B (integrin subunit alpha 2b)
- MIIP (migration and invasion inhibitory protein)
- IER3IP1 (immediate early response 3 interacting protein 1)
- LOC145678
- LUM (lumican)
- HUS1 (HUS1 checkpoint clamp component)
- APOBEC3B (apolipoprotein B mRNA editing enzyme catalytic subunit 3B)
- ATP5PF (ATP synthase peripheral stalk subunit F6)
- IMPG1 (interphotoreceptor matrix proteoglycan 1)
- MIS18A (MIS18 kinetochore protein A)
- KDR (kinase insert domain receptor)
- MAPRE3 (microtubule associated protein RP/EB family member 3)
- ASB4 (ankyrin repeat and SOCS box containing 4)
- C2orf68 (chromosome 2 open reading frame 68)
- NEU2 (neuraminidase 2)
- CAPG (capping actin protein, gelsolin like)
- NPR3 (natriuretic peptide receptor 3)
- CEP68 (centrosomal protein 68)
- CLCN4 (Cl-/H+ antiporter 4)
- RNF19A (ring finger protein 19A, RBR E3 ubiquitin protein ligase)
- RENBP (renin binding protein)
- PAGR1 (PAXIP1 associated glutamate rich protein 1)
- GYG2 (glycogenin 2)
- CDC42BPA (CDC42 binding protein kinase alpha)
- LOXL2 (lysyl oxidase like 2)
- CPA2 (carboxypeptidase A2)
- JUN (Jun proto-oncogene, AP-1 transcription factor subunit)
- MAB21L1 (mab-21 like 1)
- C2orf72 (chromosome 2 open reading frame 72)
- MARF1 (meiosis regulator and mRNA stability factor 1)
- CPNE6 (copine 6)
- APOA1 (apolipoprotein A1)
- HEATR1 (HEAT repeat containing 1)
- DTX2 (deltex E3 ubiquitin ligase 2)
- APOBEC3A (apolipoprotein B mRNA editing enzyme catalytic subunit 3A)
- HNRNPA3 (heterogeneous nuclear ribonucleoprotein A3)
- TM9SF1 (transmembrane 9 superfamily member 1)
- MIA2 (MIA SH3 domain ER export factor 2)
- ZNF148 (zinc finger protein 148)
- IPO7 (importin 7)
- PTPRO (protein tyrosine phosphatase receptor type O)
- CLU (clusterin)
- DHX38 (DEAH-box helicase 38)
- NR0B2 (nuclear receptor subfamily 0 group B member 2)
- AGRN (agrin)
- PID1 (phosphotyrosine interaction domain containing 1)
- ANGPT2 (angiopoietin 2)
- ITGA6 (integrin subunit alpha 6)
- NR0B1 (nuclear receptor subfamily 0 group B member 1)
- CCND2 (cyclin D2)

Down-regulated or lower (80):
- ABCG1 (ATP binding cassette subfamily G member 1)
- ADGRG3 (adhesion G protein-coupled receptor G3)
- AGK (acylglycerol kinase)
- ANGPTL2 (angiopoietin like 2)
- ANKRD10 (ankyrin repeat domain 10)
- APBB2 (amyloid beta precursor protein binding family B member 2)
- ARHGAP32 (Rho GTPase activating protein 32)
- ASMT (acetylserotonin O-methyltransferase)
- ATP2C1 (ATPase secretory pathway Ca2+ transporting 1)
- AURKB (aurora kinase B)
- AZU1 (azurocidin 1)
- BABAM2 (BRISC and BRCA1 A complex member 2)
- BASP1 (brain abundant membrane attached signal protein 1)
- CACNA2D3 (calcium voltage-gated channel auxiliary subunit alpha2delta 3)
- CALCRL (calcitonin receptor like receptor)
- CAPZB (capping actin protein of muscle Z-line subunit beta)
- CASP3 (caspase 3)
- CD33 (CD33 molecule)
- CD3G (CD3 gamma subunit of T-cell receptor complex)
- CD84 (CD84 molecule)
- CEP112 (centrosomal protein 112)
- CEP83 (centrosomal protein 83)
- CHIC2 (cysteine rich hydrophobic domain 2)
- CHRNA5 (cholinergic receptor nicotinic alpha 5 subunit)
- CHRNG (cholinergic receptor nicotinic gamma subunit)
- CISD1 (CDGSH iron sulfur domain 1)
- CLCC1 (chloride channel CLIC like 1)
- COG7 (component of oligomeric golgi complex 7)
- CREB1 (cAMP responsive element binding protein 1)
- CREBZF (CREB/ATF bZIP transcription factor)
- CX3CR1 (C-X3-C motif chemokine receptor 1)
- CYB5B (cytochrome b5 type B)
- CYLC1 (cylicin 1)
- DBP (D-box binding PAR bZIP transcription factor)
- DDAH2 (DDAH family member 2, ADMA-independent)
- DDX28 (DEAD-box helicase 28)
- DENND1A (DENN domain containing 1A)
- DFFA (DNA fragmentation factor subunit alpha)
- DHX9 (DExH-box helicase 9)
- DIAPH1 (diaphanous related formin 1)
- DKK3 (dickkopf Wnt signaling pathway inhibitor 3)
- DMAC2L (distal membrane arm assembly component 2 like)
- EBP (EBP cholestenol delta-isomerase)
- EGFR (epidermal growth factor receptor)
- EGR4 (early growth response 4)
- ELAVL1 (ELAV like RNA binding protein 1)
- EZH1 (enhancer of zeste 1 polycomb repressive complex 2 subunit)
- FAM13A (family with sequence similarity 13 member A)
- FAM184A (family with sequence similarity 184 member A)
- FBRS (fibrosin)
- FBXO11 (F-box protein 11)
- FCGBP (Fc gamma binding protein)
- FKBP4 (FKBP prolyl isomerase 4)
- GFPT1 (glutamine--fructose-6-phosphate transaminase 1)
- GOSR1 (golgi SNAP receptor complex member 1)
- GPD2 (glycerol-3-phosphate dehydrogenase 2)
- GPR161 (G protein-coupled receptor 161)
- HDGFL3 (HDGF like 3)
- IPO13 (importin 13)
- JADE2 (jade family PHD finger 2)
- KLHL21 (kelch like family member 21)
- MAMLD1 (mastermind like domain containing 1)
- METRN (meteorin, glial cell differentiation regulator)
- MNAT1 (MNAT1 component of CDK activating kinase)
- NUP93 (nucleoporin 93)
- NUSAP1 (nucleolar and spindle associated protein 1)
- OSGIN1 (oxidative stress induced growth inhibitor 1)
- PGAP4 (post-GPI attachment to proteins GalNAc transferase 4)
- PHGDH (phosphoglycerate dehydrogenase)
- PPIL2 (peptidylprolyl isomerase like 2)
- PSMD2 (proteasome 26S subunit ubiquitin receptor, non-ATPase 2)
- PSME2 (proteasome activator subunit 2)
- RHOV (ras homolog family member V)
- RXYLT1 (ribitol xylosyltransferase 1)
- SGCB (sarcoglycan beta)
- TFDP1 (transcription factor Dp-1)
- UBR5 (ubiquitin protein ligase E3 component n-recognin 5)
- VPS28 (VPS28 subunit of ESCRT-I)
- WASHC4 (WASH complex subunit 4)
- ZNF451 (zinc finger protein 451)

Gene list: CPC014 MCF7 6H-s1003-10.0
